Gene set: Sickle Endonucleases Donor Templates GSE131387 3
Species: Homo sapiens
Database: Enrichr library RNAseq Automatic GEO Signatures Human
Study: GSE131387
Set type: genes differentially expressed between conditions of a GEO RNA-seq study

Up-regulated or higher (250):
ABCC1, ABCC4, ABHD4, ABLIM1, AC007325.2, AC018755.18, ACTA2, ADA, ADCY6, ADGRE2, ADGRG5, AEN, AGRN, AL513122.2, ANGPT1, ANXA4, APOBEC3C, APOBEC3G, APOBEC3H, ARHGAP22, ARHGEF3, ARPC2, ASCC3, ATF3, ATP8B4,
BAIAP2L1, BAX, BBC3, BCL2L1, BHLHE40, BIN2, BLOC1S2, BTG2, C11orf24, CABLES1, CALR, CAP1, CAPG, CCNA1, CCND3, CCNG1, CD36, CD38, CD44, CD52, CD55, CD68, CD69, CD70, CDC50A,
CDCP1, CDHR1, CDKN1A, CEP170B, CHST11, CKAP4, CMBL, CMTM5, CRACR2B, CRHBP, CSF1, CST7, CTSD, CTSZ, CXCL8, CXCR4, CYFIP2, CYP1B1, CYTL1, DCP1B, DDB2, DDIT4, DENND2D, DGKA, DLG5,
DPYSL4, DRAM1, ECM1, EDA2R, EEF1A1, EEF1G, EGR1, EI24, EIF3H, EPS8L2, F11R, FAS, FBXO22, FCER1A, FDXR, FTH1, FTL, GADD45A, GAS7, GATA2, GBP4, GCSAML, GDF15, GFI1B, GNA15,
GNS, GPX1, GRN, HBD, HDAC5, HERC5, HLA-C, HPSE, ID2, IER5, IL33R, IL4R, IL9R, INKA2, ISCU, ITGB3, JUNB, LAMC1, LAPTM5, LAT, LGALS1, LIF, LMNA, LPXN, LRP1,
LRP10, MAFF, MAMDC4, MAP4K4, MARCHF2, MDM2, MFGE8, MICAL2, MMP14, MMP2, MYO1D, NCOA4, NEU1, NEURL1B, NOTCH1, NTRK1, NYNRIN, OGFRL1, ORAI3, OSBPL6, PADI4, PHLDA3, PHPT1, PIDD1, PIK3AP1,
PIM1, PIM2, PKM, PLCD3, PLEC, PLEK, PLIN2, PLK2, PLK3, PLXNA2, PLXNB2, PLXNB3, POLH, PPM1D, PPP1R15A, PPP1R16B, PRG2, PRKX, PROS1, PSME4, PSTPIP2, PTGS2, PTK2B, PTP4A1, PTPN6,
PTPRE, RAB13, RAMP1, RDH10, RGS10, RGS12, RHOC, RNF19B, RPL11, RPS27L, RPS6KA1, RRM2B, RRN3, RUNX3, S100A6, SAT1, SCHIP1, SEMA7A, SERPINB1, SESN1, SESN2, SFXN3, SH2D2A, SIGLEC14, SIL1,
SLC22A17, SLC2A1, SLC2A3, SLC4A11, SMIM3, SORL1, SQSTM1, SRGN, STK17A, STOM, SULF2, SYTL2, TAGLN2, TGM5, THBS1, THRB, TIMP1, TIMP3, TMBIM1, TMT1A, TNFRSF10B, TNFRSF10D, TNFSF4, TP53INP1, TPM4,
TPSAB1, TPT1, TRANK1, TRIAP1, TRIM22, TRIM38, TRIM5, TSPAN11, TTYH3, TUBB6, TYROBP, UBE2F, VASH1, VCL, VIM, VWA5A, VWCE, VWF, WASF3, WWC3, XPC, ZMAT3, ZNF219, ZNF385A, ZNF469

Down-regulated or lower (250):
MTATP6P1, EP400P1, TGM2, TARBP1, SMG1P1, SIGMAR1, NOL9, SHMT1, ST6GAL2, FAM157A, SIRAL2, CDK5RAP3, DIPK1B, PIK3R2, ITGA4, GPT, HDAC7, MSH6, MTND2P28, CABIN1, SUGP2, ESPL1, PNN, THOC6, FREM1,
INPP5E, FAM193B, DHCR7, GTPBP6, ARHGAP33, MINK1, MSH5-SAPCD1, MTRNR2L10, GMEB1, MTRNR2L1, MZF1, CAPN15, LRP8, POLE, GTPBP3, TSPAN32, MTRNR2L12, NFIA, MVD, POLD1, DUT, TP53, HCFC1, TRIB2, SRRM2,
MSH5, RP11-192H23.4, TAF1C, KLF1, MYLIP, KRT13, NSUN5P1, VARS2, COL18A1, ABCB10, CBX2, PRKAR2B, NKTR, FN3K, MCM5, HBB, SLC2A14, LDB1, MT-ND1, TPM1, LRRC20, RYR3, TXLNGY, PHGDH, DHFR,
C2CD5, CPSF1, SLC25A22, FASN, RTEL1, TMC8, MT-CO2, UHRF1, SPPL2B, LRP11, XRCC3, LHFPL2, FAM178B, ACAP3, TLN2, PCYT2, TUBGCP6, ANKRD27, ZNF141, PM20D2, PPP1R3E, WDR90, MYC, CEP250, ACACA,
GPAA1P1, ZNF367, IVNS1ABP, PCSK9, RREB1, BRIP1, BCL11A, CAD, MT-ND4, MT-ND6, PAFAH1B3, SFI1, RP11-206L10.2, ORC6, TMPO, ATAD5, RECQL4, SRSF2, NREP, MT-CO3, LSS, MYBL2, MPHOSPH9, ALAD, KNTC1,
HELLS, SLC29A2, SLC25A1, PIEZO1, FBRSL1, TTLL12, MAN2A2, TLE1, SPTA1, MCM2, RP11-15K19.2, ESPN, CIDEB, NME4, NBEAL2, MCM4, CEP135, OBSCN, PRR12, MTHFR, MTRNR2L4, AHSP, SPTBN2, LRRC45, NECTIN1,
MT-ND5, C21orf58, MACROD1, PAQR4, SCD, DDX17, LLFOS-48D6.2, REC8, CSAD, HDAC10, UNG, P2RX5, ENOSF1, AMT, H6PD, INSIG1, CDK10, MTRNR2L8, NPRL3, PRTN3, MT-ND4L, RP11-22B23.1, CA1, D2HGDH, MTRNR2L6,
TONSL, XRCC2, HMGCS1, SYNGAP1, NAA38, LPCAT3, CREBZF, SRSF1, KAT2A, TFR2, KCNH2, WDR27, MCM6, ABCA2, KCTD15, CSF2RB, SELL, CNRIP1, IGLL1, CHTF18, ELOVL6, THRA, GIGYF1, MAZ, ARID1A,
RASGRP2, SCNN1D, PKLR, ADD2, FANCA, MTND4P12, SREBF1, GATD1, RP11-231C14.4, CHST12, SYNCRIP, PRDX2, PPOX, KEL, KIF18B, PILRB, RP11-124L9.2, WASH5P, CLCN6, PLCXD1, POLQ, PPRC1, MT-CO1, MT-CYB, CDH1,
PFAS, MYO15B, POLE2, ZFP36L2, TPCN2, SIGIRR, SLC26A2, MT-ATP6, HBA1, E2F8, DOT1L, MID1IP1, LENG8, CDCA7, TCF3, WEE1, HNRNPA0, MPO, CAPRIN2, DDX11, FRMD6, DBP, FKBP5, MT-ND2, BAHCC1
